Set: CRCGN011_HEPG2_24H:G20
Species: Homo sapiens
Database: Harmonizome dataset Carcinogenome Chemical Perturbation Carcinogenicity Signatures
Description: quinapril 10.74 um perturbation at 24 h in HEPG2 (Carcinogenome)
Set type: small molecule perturbation
Association: gene-small molecule perturbation associations by differential expression of gene following small molecule perturbation
Measurement: gene expression by L1000 assay

Increased expression (43):
- PPARG (peroxisome proliferator activated receptor gamma)
- CSK (C-terminal Src kinase)
- MYLK (myosin light chain kinase)
- MAMLD1 (mastermind like domain containing 1)
- STK10 (serine/threonine kinase 10)
- ADRB2 (adrenoceptor beta 2)
- CIAO3 (cytosolic iron-sulfur assembly component 3)
- HERC6 (HECT and RLD domain containing E3 ubiquitin protein ligase family member 6)
- SNAP25 (synaptosome associated protein 25)
- NUDT9 (nudix hydrolase 9)
- MLLT11 (MLLT11 transcription factor 7 cofactor)
- XPNPEP1 (X-prolyl aminopeptidase 1)
- SOCS2 (suppressor of cytokine signaling 2)
- IDE (insulin degrading enzyme)
- NOSIP (nitric oxide synthase interacting protein)
- CGRRF1 (cell growth regulator with ring finger domain 1)
- HLA-DRA (major histocompatibility complex, class II, DR alpha)
- CEP57 (centrosomal protein 57)
- FZD7 (frizzled class receptor 7)
- CHN1 (chimerin 1)
- CBR3 (carbonyl reductase 3)
- TBXA2R (thromboxane A2 receptor)
- ARID4A (AT-rich interaction domain 4A)
- DNMT3B (DNA methyltransferase 3 beta)
- HARS1 (histidyl-tRNA synthetase 1)
- NMU (neuromedin U)
- SLC10A3 (solute carrier family 10 member 3)
- TPD52L2 (TPD52 like 2)
- AKAP12 (A-kinase anchoring protein 12)
- DDX19B (DEAD-box helicase 19B)
- TWSG1 (twisted gastrulation BMP signaling modulator 1)
- DCP2 (decapping mRNA 2)
- SKIC8 (SKI8 subunit of superkiller complex)
- GATA2 (GATA binding protein 2)
- CRYAB (crystallin alpha B)
- MMADHC (metabolism of cobalamin associated D)
- FAM13B (family with sequence similarity 13 member B)
- TMEM45A (transmembrane protein 45A)
- ADGRE5 (adhesion G protein-coupled receptor E5)
- ZBTB35 (zinc finger and BTB domain containing 35)
- NMI (N-myc and STAT interactor)
- DBI (diazepam binding inhibitor, acyl-CoA binding protein)
- CRISPLD2 (cysteine rich secretory protein LCCL domain containing 2)

Decreased expression (35):
CCNB2, YTHDF1, TRIB3, IARS2, TRAP1, CCNB1, CD320, PECR, MRPS16, TARBP1, OXA1L, ZMIZ1, ADI1, PSMB8, ATP6V1D, HMG20B, KCNN3, CFHR2, PPT1, NKX3-2, SHTN1, FGF21, FGL2, CDK5RAP3, GNA11,
ITGB1BP1, PCDH17, RBM34, TBC1D22B, MTOR, HSD17B8, MKS1, PLVAP, RING1, NCSTN
